Organism: Homo sapiens
Source: Harmonizome dataset LINCS L1000 CMAP Signatures of Differentially Expressed Genes for Small Molecules
Set type: small molecule perturbation
Association: gene-small molecule associations by differential expression of gene following small molecule perturbation
Measurement: gene expression by L1000 assay

Increased expression (26):
DSP FZD10 1060P11.3 EMP1 HILPDA FOSB ZFAND5 CRISPLD2 TMEM45A DNAJB1 CDKN1A S100A8 IGFBP5 GADD45B HMOX1 DCN HSPA1A PMAIP1 GPRC5A NEAT1 HSPA6 KLF4 GADD45A STAR ZFP36
SPARCL1

Decreased expression (14):
- ASPH (aspartate beta-hydroxylase)
- FOLR1 (folate receptor alpha)
- FSTL1 (follistatin like 1)
- FUT8 (fucosyltransferase 8)
- HNRNPH1 (heterogeneous nuclear ribonucleoprotein H1)
- ITGA6 (integrin subunit alpha 6)
- MET (MET proto-oncogene, receptor tyrosine kinase)
- MLPH (melanophilin)
- PTP4A2 (protein tyrosine phosphatase 4A2)
- SPTBN1 (spectrin beta, non-erythrocytic 1)
- SRC (SRC proto-oncogene, non-receptor tyrosine kinase)
- TFF1 (trefoil factor 1)
- TFPI (tissue factor pathway inhibitor)
- TGFBR2 (transforming growth factor beta receptor 2)

Gene set: BRD-K68143200_NSC 95397_PC3_24.0_h_10.0_um
